# DNTTIP1

Organism: Homo sapiens
Source: CM4AI KOLF21J CRISPRi Gene Perturbation Atlas, Harmonizome

Up-regulated genes (272):
CNNM4, PPP1R3G, DYNC1I1, PROM2, SGCG, CDKN2A, ZNF320, CD27, CEP72, ADRB3, NPNT, ONECUT3, KCNAB1, CASP4, ZAR1L, SCIN, RNASEH2A, PRSS41, CLCNKA, KCNG2, KIF27, TMEM156, SERINC1, ACRBP, FGL1,
SLC22A31, KCNF1, HEATR5A, CDH17, SEBOX, CNTNAP4, MMP20, PLIN1, ZNF675, AMER2, KCNA1, BCL7A, NDST1, SLC10A1, ZAP70, CDKN2B, SPATA31H1, GFPT1, INHBB, SHC4, LCN12, TWIST1, POTEF, BTNL9, MAP3K19,
OR2AT4, SLC12A3, SOWAHB, TBX20, TBC1D3L, NYX, TMEM215, GBP6, COL20A1, TMEM275, CLIC6, CHRND, CNTFR, LOC124902436, VPREB3, BTNL8, CFAP90, PHLDB1, KRT86, TNFSF9, P4HA2, DUSP26, PKD2L1, PTBP3, TAF4,
PATE4, ABCA6, THAP7, MT1G, CROCC2, STPG1, MAB21L3, USP7, PARP10, TRIM42, POU3F2, DCN, RAC2, TMCO2, HLA-DMB, FOCAD, DHRSX, LY6L, SLC17A1, SLC9B1, YPEL5, SEL1L2, CHRM4, CELF6, CYBB,
DMTN, PLEKHG7, TEKT1, KIF4A, FYTTD1, DNAI3, CNTF, USP50, LMO3, C9orf152, GPR39, BHLHA15, OR51I2, GOLGA8M, TEKT2, CYBRD1, CPA5, LYRM2, LTBP2, WNT16, PNPLA6, RTL9, TMEM176B, IL17REL, LTA4H,
ROM1, CD6, MBD1, MNX1, HSPB7, TSPAN17, MAP2K6, CA6, SLFN14, PROKR1, ITLN2, NIBAN1, ZNF575, NKAP, S100A2, KLHL33, MS4A15, PRAP1, TAX1BP3, MT1E, CABYR, C9, SPSB3, GOLGA6D, PPP4R4,
MRPL38, SASH3, COL1A2, GNA15, AQP1, OR52P1, TPMT, RGS17, TYROBP, ZNF429, FOXN1, ACTR3C, TNFRSF13B, KCNT1, ASIC3, PIK3R6, CCDC70, OPRL1, PDCD1, TBX1, AZGP1, ULK2, PLA2G2A, DLX3, NPPA,
ENPP6, KIF4B, HAS1, SULT6B1, SAMD11, C1orf162, FOXD1, DHX15, CLEC4C, PROP1, TNFRSF6B, KIF20B, C1QL4, IL17B, MMS22L, OCSTAMP, TMEM176A, OAS3, GYPE, YEATS4, DLX1, PRR18, RSPH10B2, TTBK2, SLC15A5,
CCDC32, ODAPH, PDE7B, ALX1, RASAL2, ENTHD1, L2HGDH, PSKH2, CBX8, SEZ6L, EBAG9, ARSJ, PSMD12, TTC9, APBA3, TRPM5, DEGS1, CMKLR1, CCDC195, ISL1, RAF1, IRX4, LTK, NLRP14, ETNPPL,
ZNF385B, GSDMA, GTF2A1, C4orf50, ITGB7, YIPF7, SCNN1G, CDKN1B, SAMD10, CELF3, ASB15, STING1, TMEM50A, FAM90A1, SOX7, FAM186B, FAM153A, OR52I2, CACNG5, PLPP2, DGAT2, TEX19, SMARCA5, BHLHA9, UTS2B,
SYTL4, GPR50, OLAH, ACTL10, PDZRN4, PCYOX1L, CFAP65, SRGN, CDH5, OR52A5, APPL1, KLHDC8A, OR4D9, SPNS3, IRF5, OR3A1, EVI2A, MS4A13, UBE2NL, OXSR1, C20orf202, B3GNT9
